Mouse cochlea 49 days vs 252 days GDS3028 aging:88
Mus musculus, Enrichr library Aging Perturbations from GEO

Study: GDS3028
Set type: genes differentially expressed between older and younger samples
Resource: http://www.ncbi.nlm.nih.gov/geo/

Up-regulated or higher (171):
S100a6, Bpifa1, Gp2, Slc25a22, Slc2a3, Muc5b, C3, Igh-VJ558, Cga, Csf3r, Syne1, Lilrb4a, Lipf, Hp, Ptms, Nptx1, Ncf4, Fstl1, Tubb5, Dmbt1, Fabp7, Pf4, Arhgdib, Rtn1, Ear2,
Dgat1, Scg3, Tyrobp, P4hb, Mpo, Mpp3, Wfdc21, Xbp1, Slc12a5, Ppbp, Ptprc, Sptbn2, S100a9, Sncg, Lcp1, B4galnt2, Mmp9, Calca, Slfn4, Aldoc, Cfl1, Reln, Prg4, Cnn2, Ctse,
Grk2, Lxn, Tmsb10, Alox5ap, S100a11, Tubb4a, Gng13, Anxa2, Spock2, Pfn1, Zic1, Lgals3, Aqp5, Elane, Itgb2, Bpifb1, Arhgdia, Stxbp1, Neurod1, Fpr2, Cyp2f2, Tcl1b3, Chgb, Prph, Hpcal1,
Prr13, Ngp, Calr, Actb, Plac8, Retnla, Ctsg, Wfdc18, Uchl1, Gpm6a, Pglyrp1, Fau, Nefl, Plin2, H2ac23, Ptprn, Pgd, Gabra6, Lcn2, Septin5, H2-L, Gnai2, Chn2, Hopx, Gh,
Agr2, Pigr, Psap, H2-D1, Igkv6-23, Lsp1, Mmp8, Gpsm3, Pcp2, Dgkz, Grin2c, Cyba, Avil, Ighg1, Ackr1, Sh3bgrl3, Tmed3, Slpi, Lrg1, Pcsk1n, Mrgpra2a, Lyz1, Rtl8a, Actg1, Ltf,
Tff2, Scgb3a1, Msrb1, Ywhah, Reg3g, Prkcd, Prtn3, Lyz2, Chil3, Fez1, Stmn2, Cd177, Eef1a2, Prl, Anxa1, Ucp1, Actr3, Wfdc2, Mapk3, Rac2, Jchain, Inpp5j, Camp, S100a8, Cd52,
Itpr1, Rplp0, Gpr37l1, Hck, Zbtb18, Coro1a, Plbd1, Chi3l1, Igkv8-30, Cbln1, Ifitm6, Pygl, Snrk, Abca7, Tppp3, Cd74, Ly6c1, Hmgn2-ps1, Ypel3, Ccdc92, Tmsb4x

Down-regulated or lower (429):
Gm10221, Hspd1, H1f2, Cox6c, Atp6v0c, BC094435, Tnnt3, Ndufv3, Csde1, Hmgn1, Actn4, Sar1b, Odc1, Ndrg1, Apod, Ckmt2, Ndufa3, Rps14, Ndufb10, Mdh2, Gm5526, Ndufb7, Slc38a2, Snap25, Ndufa2,
Cst3, Rbp1, Rplp2, Slc12a7, S100a1, Psma3, Cplx1, Ttn, Rpl3, Gm16374, Ero1a, Acta2, Ybx3, Mpzl2, Ndrg4, Ndufc2, Islr, Rpl35a, Enpep, Gm6402, Vdac2, Cd9, Rps28, Ddit4, Cdk2ap1,
Gm10335, Atp5pd, Zbtb20, Slc12a2, Gpx4, Cox5a, Rpl35, A2m, Fth1, Gm5805, Psmb7, Uqcrb, Nr1d2, Rhob, Igfbp5, Tnni2, Atp5f1d, Fkbp9, Coxfa4, Alad, Rpl28, Rps24, Pgrmc1, Rpl13a, Slc25a4,
Pvalb, Inmt, Atp6v1f, Igfbp6, Pgam2, Tpm1, Tuba1b, Myh1, Cnbp, Otos, Pfkm, Cox6b1, Pacsin2, Mt1, Amd1, Snx17, Chchd2, Myh4, Etfb, Xpnpep1, Laptm4b, Tjp1, Slco1c1, Otor, Rpl23,
Nfix, Rpl39, Csrp1, Rpl4, Gm3150, Psmc2, Igfbp4, Hnrnpab, Gsn, Gm10268, Mt2, Rps8, Sdha, Rpl26, Plin4, Ppia, Rps4x, Ogn, GM19558, Mrps6, Id3, Mpz, Cpe, Ptgis, Rps10,
Dcn, Rab5a, Uqcr11, Ndufb9, Cox7a2, Pebp1, Hmgcs1, Rpl31-ps12, Cald1, Col1a2, Smyd2, Rps3, Elovl5, Rpl13, Ptn, Cox7c, Mylpf, Atp5f1b, Rpl8, Vdac1, Sucla2, Ppp1r1a, Ndufa13, Slc4a10, Timm23,
Gm4076, Fgf1, Gm9790, Atp1b3, Sirt2, Rpl21, Ndufv2, Cryab, Uba52, Rpl37rt, Rpl41, Atp2a1, Fhl1, Atp5mc3, Rpl27a, Ubb-ps, Ctnna1, Eif4h, Ei24, Rpl36a, Gm16409, Spp1, Naca, Sparcl1, Plekhb1,
Myh2, Trf, Atp1b1, Cox8b, Selenot, Rpl37a, Akr1a1, Rpl27, Sod1, Rpl15, Atp5f1e, Mrfap1, Tma7, Ndufa6, Mbp, Rflnb, Rpl23a, Rpl38, Eif3f, Gas1, Chchd2l2, Pdha1, Lypd1, Dbi, Atp1a2,
Ghitm, Ndufb4, Nop10, Cp, Pgk1, Fa2h, Fabp3, Slc25a3, Gm13430, Sptssa, Clu, Myl9, Col3a1, Ncmap, Oat, Gprasp1, Malat1, Ifi27l2a, Niban2, Myl2, Rps27rt, Rpl6, Hbb-b1, Rps27a, Anapc13,
Atp5mc1, Nudt4, Sdhb, Pcbp1, Nefh, LOC100044627, Skp1, Rpl24, Serpine2, Ndufs2, Casq1, Ttr, Aif1l, Rps25, Prx, Cox7a2l, Sumo2, Six2, Rps11, Plp1, Padi2, Fnta, Rpl9, Ndufa11, Atp5f1a,
Cnmd, Cdh1, Gpx2, Ndufb8, Itm2a, LOC100503721, Nfkbia, Atp5po, 3930401B19Rik, Slc26a4, Gsta4, Tspan3, Rnase1, Ldhb, Rps17, Abhd12, Atp5pb, Gng11, Aldoa, Limch1, Rps26, Ckb, Rtn4, Eef2, Rhoq,
Rps21, Calm2, Hax1, Ndufa1, Oaz1, Mbnl1, Park7, Nckap1, Col11a2, Gas2, Mdh1, Scd2, Oaz1-ps, Rpl19, Tuba1a, Cd81, Rpl10, Rpl36, Tpi1, Tnnc2, Tmem37, Cox6a2, Gm12191, Gm6788, Dnajc8,
Ndufs3, Cdkn1c, Myl1, Hspa1b, Cnp, Tsc22d1, Ddx3x, Calb2, Itm2c, Prdx1, Myot, Acta1, Itih5, Rps16-ps2, Hhatl, Gjb2, Bglap2, Mb, Cox4i1, Uqcrc2, Glul, Gm10269, Pcca, Morf4l1-ps1, Hsd17b11,
S100b, Atp5mf, Fkbp3, Cndp2, Ca14, Ccn2, Fxyd6, Ndufs7, Stmn3, Rnd2, Lgals1, Mertk, Dynlt3, Rpl5, LOC630855, Ubc, Rps6-ps4, Itm2b, Clta, Ckm, Gjb6, Pmp22, Ahsp, Rps29, Slc44a2,
Selenop, Plpp3, Tmod1, Otog, Bgn, Sgk1, Eef1a1, S100a13, Adipor2, Rps15a, Rpl17-ps9, Ptgds, Rpl7a, Atp5f1c, Ahcyl2, Laptm4a, Cyc1, Ndufc1, Epyc, Tpt1, Timp3, Atp5me, Efhd1, Rps23, Ndufb11,
Uqcrh, App, Fbxo2, Rplp1, Eno3, Rpl10a, Ryr1, Errfi1, Rpl11, Coch, Smpx, Hba-a2, Ca3, Nme2, Atp1a1, Eif4a2, Cox6a1, Rps7, Srsf5, Chchd10, Rbbp7, Got2, Cnn3, Egr1, Cycs,
Ptp4a2, Cystm1, Rpl34, Paip2, Selenof, Gm12481, Myh7, Ca2, Ctnnb1, Cox5b, Rbm3, Ndfip1, Cs, Eif1, Efr3a, Tcap, Ndufb5, Mgp, Rps5, Hspa8, Morf4l1, Atp5pf, Calml4, Dct, Dnase1,
Rps3a1, Slc25a5, Sparc, Vip
